Organism: Mus musculus
Source: Enrichr library TF Perturbations Followed by Expression
Set type: genes differentially expressed after knockdown, knockout, mutation or overexpression of the named gene
Resource: http://www.ncbi.nlm.nih.gov/geo/

Up-regulated or higher (28):
- Snord96a (small nucleolar RNA, C/D box 96A)
- Mael (maelstrom spermatogenic transposon silencer)
- GMCL2
- Septin14 (septin 14)
- Neto2 (neuropilin (NRP) and tolloid (TLL)-like 2)
- Ptx3 (pentraxin related gene)
- Gfral (GDNF family receptor alpha like)
- Mia2 (MIA SH3 domain ER export factor 2)
- Snora70 (small nucleolar RNA, H/ACA box 70)
- Gsta1 (glutathione S-transferase, alpha 1 (Ya))
- Snord61 (small nucleolar RNA, C/D box 61)
- Snora31 (small nucleolar RNA, H/ACA box 31)
- Jun (Jun proto-oncogene, AP-1 transcription factor subunit)
- Mid1 (midline 1)
- Snord73a (small nucleolar RNA, C/D box U73A)
- Rbbp6 (retinoblastoma binding protein 6, ubiquitin ligase)
- Rpl13a (ribosomal protein L13A)
- Eif1 (eukaryotic translation initiation factor 1)
- Dnajc5b (DnaJ heat shock protein family (Hsp40) member C5 beta)
- Snora41 (small nucleolar RNA, H/ACA box 41)
- B3galt1 (UDP-Gal:betaGlcNAc beta 1,3-galactosyltransferase, polypeptide 1)
- Hspa1b (heat shock protein family A (Hsp70) member 1B)
- Snord33 (small nucleolar RNA, C/D box 33)
- Snord22 (small nucleolar RNA, C/D box 22)
- Snord35a (small nucleolar RNA, C/D box 35A)
- Slc30a8 (solute carrier family 30 (zinc transporter), member 8)
- Sash3 (SAM and SH3 domain containing 3)
- Slc25a19 (solute carrier family 25 (mitochondrial thiamine pyrophosphate carrier), member 19)

Down-regulated or lower (289):
Abra, Acp5, Adck1, Ahnak, Akap12, Alas2, Alox5, Alox5ap, Angptl1, Anxa1, Anxa2, Anxa3, Aoah, Apobec1, Arap2, Arhgap25, Arhgap32, Arhgap4, Arhgdib, Arhgef6, Atp1b1, Atp2a3, Atp8b4, B3gnt5, B3gnt8,
Bach2, Bank1, Bcl2l1, Blk, Blnk, Bmpr1a, Bpgm, Bst1, Btg2, C3, C5ar1, Camk2d, Camp, Capn2, Capsl, Card6, Casp1, Cav2, Ccr2, Cd19, Cd2, Cd34, Cd38, Cd3d, Cd52,
Cd53, Cd72, Cd79a, Cd79b, Cd93, Cdc25b, Ceacam1, Cecr2, Celf2, Cers6, Chst7, Ckap4, Clec12a, Clec4d, Clec5a, Clec9a, CMAHP, Coro1a, Coro2a, Cpeb4, Cpm, Cpne3, Csf2rb, Ctsg, Ctsh,
Ctss, Cxcr2, Cybb, Cyp2r1, Cyria, Cytip, Cyth4, Dcaf12, Dhrs7, Dleu2, Dntt, Dock2, Dpp4, Ebf1, Elmo1, Entpd1, Eps8, Eya1, F13a1, Fcer1a, Fcer1g, Fcgr4, Fcrla, Fhdc1, Fli1,
Flt3, Fmnl1, Fn1, Fn3k, Fndc9, Foxp1, Fpr1, Fpr2, Fxyd5, Gbp4, Gca, Gch1, Gm2a, Gng11, Gngt2, Gpcpd1, Gpr137b, Gpr171, Gpr65, Gria3, Grina, Gsap, H2ac4, H2bc8, H4c11,
H4c6, Hivep2, Hmgcll1, Hmgn3, Hoxa5, Hp, Hpse, Hsd11b1, Id2, Ifi209, Ifitm1, Igll1, Ikzf3, Il18rap, Il2ra, Il36g, Il6st, Il7r, Ipcef1, Iqgap1, Irag2, Irf4, Itgam, Itgav, Itpr2,
Jdp2, Kbtbd13, Kcnj2, Kcnrg, Klhdc7a, Klhl6, Kmo, Laptm5, Lcn2, Lef1, Lgals1, Lilra6, Lilrb4a, Lpar6, Lpcat2, Lsp1, Ltf, Ly9, Lyn, Lyst, Macroh2a2, Marcks, Mcemp1, Mcoln2, Mctp2,
Mef2c, Met, Mgst1, Mgst2, Midn, Milr1, Mir130a, Mir223, Mir99a, Mlf1, Mmp8, Mmp9, Mmrn1, Mpeg1, Ms4a1, Psap, Myadm, Myl4, Myo1e, Myo1f, Ncf2, Ncoa4, Ndst1, Nedd9, Nfkb1,
Niban1, Nt5c3, Nucb2, Otud1, Pafah1b3, Parp8, Pax5, Pecam1, Pik3ap1, Pik3c2a, Plbd1, Plcg2, Plek, Plekha2, Ppm1k, Praf2, Pram1, Prkcb, Ptprc, Rag1, Rag2, Ralgps2, Rapgef5, Rcsd1, Rel,
Rgs2, Rin2, Rassf4, Rnase12, Rnd3, Rsad2, Rsph9, S100a4, S100a6, S100a8, S100a9, Satb1, Cd36, Sell, Sla, Sirpa, Slamf6, Slamf7, Slc15a2, Gda, Slc25a37, Slc30a4, Slc38a6, Slc4a1, Slc9a7, Smim14,
Snca, Soat1, Xdh, Spata13, Spib, Sptan1, Sptbn1, St6gal1, St8sia4, Sting1, Stk10, Syk, Tcp11l2, Tent5c, Thbd, Tmcc2, Tmem229b, Tmem243, Tmem71, Tmsb4x, Lcp1, Tpm4, Tram2, Trim10, Tstd2,
Ttpa, Tyrobp, Ube2h, Ube2o, Unc93b1, Vim, Vpreb3, Wdfy2, Wdfy4, Wls, Xist, Xpo7, Ypel4

Set: HMGA2 OE MOUSE GSE24071 CREEDSID GENE 2564
Study: GSE24071
